Organism: Homo sapiens
Source: Harmonizome dataset LINCS L1000 CMAP Signatures of Differentially Expressed Genes for Small Molecules
Set type: small molecule perturbation
Association: gene-small molecule associations by differential expression of gene following small molecule perturbation
Measurement: gene expression by L1000 assay

Increased expression (106):
1060P11.3, ABAT, ALDH1A1, ASCL1, ATP2A3, BAMBI, BBS1, BPIFA1, C5, CALD1, CAPN1, CAT, CCNG2, CD24, CD46, CDH1, CEBPD, CES1, CETN2, CFB, CLU, COBL, COBLL1, CPS1, CRYAB,
CTSC, CYP4B1, DAB2, EFNA1, FGA, FGB, FGG, GADD45B, GLUL, GSTA1, GSTM3, H2BC5, HMGCS1, HMOX1, HSPA1A, IFI27, IRF7, IRF9, ISG15, KRT15, KRT19, KRT5, LCN2, MAGED2, MAMLD1,
MAP7, MAPKAPK2, ME1, MME, MN1, MSMB, MSMO1, MTSS1, MUC1, MVP, MYL9, MYLK, MYO6, NEAT1, NEBL, NUPR1, NXN, PALLD, PAM, PBXIP1, PDZK1, PERP, PIK3R3, PLTP, PPL,
PRSS23, PXDN, RBPMS, RETREG1, S100A8, S100P, SATB1, SC5D, SCGB1A1, SCNN1A, SERPINA1, SERPINF1, SFTPB, SLC1A1, SLC27A2, SLPI, SOX4, SPON2, STAT1, TACSTD2, TARP, TSC22D1, TSPAN13, TTC39A, TXNIP,
UCP2, VAMP8, VAV3, WFDC2, XBP1, ZMIZ1

Decreased expression (109):
ASF1B, ASPM, AURKB, BIRC5, BRCA1, BUB1, BUB1B, CA2, CCL2, CCNA2, CCNB1, CCND1, CCNF, CDC20, CDC25A, CDC45, CDCA4, CDK1, CDKN3, CEACAM1, CENPA, CENPF, CENPU, CEP55, CLEC2B,
COL1A2, COL3A1, CRISP3, DLGAP5, DTL, DUSP4, DUSP6, EGR3, ENC1, EPHA2, ETV1, ETV5, EZH2, FANCI, FOSL1, FOXM1, GDF15, GINS1, H2AZ1, HBEGF, HELLS, HES1, HJURP, HNMT, IER3,
IER5, IL13RA2, JUN, KIF11, KIF14, KIF18B, LHFPL6, LIF, LYPD1, MAD2L1, MCM10, MCM3, MCM4, MELK, MFAP5, MKI67, MTHFD1, MYC, NCAPG2, NDC80, NEFL, NETO2, NR4A2, NT5E, NUSAP1,
PBK, PCLAF, PCNA, PHLDA1, PHLDA2, PLAT, PLK1, POSTN, PPARG, PRC1, PRPF4, PSRC1, PTX3, RRM2, SATB2, SH2B3, SLC20A1, SLC7A1, SNAI2, SPON1, SPRY2, STX1A, SUV39H1, TFDP1, TLR4,
TOP2A, TPX2, TWIST1, TYMS, UBR7, USP1, WT1, YKT6, ZWINT

Set: BRD-K88378636_withaferin-a_HCC515_24_h_0.04_um
